Organism: Homo sapiens
Source: CM4AI KOLF21J CRISPRi Gene Perturbation Atlas, Harmonizome

Up-regulated genes (203):
ABCG8 ADGRF5 ADGRG7 AGK AGTR1 AGXT2 ALKAL1 ALPL AMER2 ANK1 ANKRD2 ANKRD39 ANO8 AQP8 ARGFX ARHGEF15 B3GALT2 BARX1 BHMT2 C10orf67 C13orf46 C1orf141 C1QTNF12 C20orf144 C8orf74
CA1 CASP5 CCDC17 CCN3 CCR3 CCR8 CD160 CD19 CD248 CD68 CDHR4 CDHR5 CEACAM21 CEP43 CFAP47 CFP CHIT1 CHRAC1 CLDN9 CMC1 COL21A1 CSNK1G3 CYP26B1 DCUN1D4 DIPK1C
DNAJC16 DUSP13B DUSP15 EDN2 EIF3CL ERVW-1 ESPNL FAM20A FCGR2A FGD2 FGF16 FHOD3 FOLR1 FOXI3 GAGE10 GALNT9 GATA3 GATA5 GBP4 GBP6 GDNF GFRA3 GJB1 GMNC GNG14
GPAT2 GPD1 GPNMB GPR149 GPR150 GPR62 H3C14 H3C3 HCN1 HIGD2B HRCT1 IGFL3 IL1B IRX5 KCNE4 KCNJ15 KCNK9 KCNT1 KCNU1 KIF4A KISS1 KLHL26 LANCL3 LGALS14 LGSN
LILRB3 LOC124903233 LPO LRRC73 LRRD1 MDFIC2 MEOX1 MFAP4 MID2 MRPL47 MS4A4A MSANTD1 MTMR11 NAPSA NAT16 NECTIN2 NFE2 NLRP11 NPFFR1 NPY2R NUPR1 NWD1 NWD2 NXPE1 ODF1
OLFML2A OLIG2 OR9Q1 OVOL1 PADI6 PAX6 PBOV1 PCDHB1 PCDHGC3 PDIA6 PHOX2A PIM3 PIWIL3 PKD2L1 PLIN4 PNOC PPP1R3A PPP1R3C PRSS41 PSD2 PTGDR2 PTPRQ RAB7B RBM24 RD3
REN RFPL3 RGPD4 RSPH4A RTBDN RTKN2 S100G SAMD7 SCMH1 SCRT2 SERINC4 SERPINA5 SHE SHOX2 SIGLEC15 SIM2 SLC10A6 SLC17A6 SLC22A14 SLC25A34 SLC37A2 SLC45A4 SLC6A16 SMCO2 SMIM17
SOWAHD STMN4 SUN5 TAS1R1 TBX10 TEX48 TGM6 TIGIT TJP1 TMEM116 TMEM212 TMEM215 TMEM236 TMEM40 TRIM55 TRIM7 TRPC7 UCN UTS2B VASP VAX2 VN1R1 ZFHX2 ZG16 ZMYND10
ZNF268 ZNF521 ZNF575

Silenced gene: FUCA1
